Organism: Homo sapiens
Source: Enrichr library RNAseq Automatic GEO Signatures Human
Set type: genes differentially expressed between conditions of a GEO RNA-seq study

Up-regulated or higher (250):
ZNF85, DCP1B, ARHGEF2, BTG2, SRGAP2, PCDHGC3, HMMR, EME1, RP11-27I1.4, SMTN, STK17A, TSPYL1, CCNB2, TUBB4B, CDC25C, DUSP6, NEK9, GAS6, SULT1C4, ACTA2, TDRKH, DACT3, PEA15, PHLDA3, CWF19L2,
SARAF, IER5, INKA2, PTGIR, POLR3GL, CTD-2561J22.2, CCNB1, RPL39L, REEP4, KIF1C, PGF, CALD1, CALCB, RECQL, TUBA1C, ATP10D, GLA, EPHX1, ENC1, PLAU, PCDHGC4, TP53INP1, NUP37, FDXR, ARL6IP1,
C5orf34, KRCC1, UBE2C, NEMP1, WWC3, STARD8, SPRY4, ACBD7, PSD2, TRIM25, XPC, ISCU, RAB31, CXCL14, SNX18P3, IP6K3, CEMIP2, METTL15, TOP2A, CNN1, TTF2, VGF, GSS, ZCCHC24, FAXDC2,
SACK1D, TRIAP1, TSPYL2, CEP19, SHCBP1, PLPP3, EDA2R, BDKRB2, SH3BGR, CCNG2, INCENP, KDM4A, TRIM24, RRM2B, TNFRSF10B, ERCC6, CCDC90B, ATOH8, NDC80, SLC12A4, SERPINB6, POLH, TNFRSF10D, CNTN2, LIF,
HYLS1, MOSPD1, CCDC77, RPS27L, DEPDC1, SC5D, SLC37A3, FLNC, SH2B3, FBXO48, DDIT4, HASPIN, SCLT1, REST, SESN1, MYRFL, KPNA2, CSRNP2, CDKN1A, RHNO1, HJURP, BPHL, MASTL, CRTAC1, NMNAT1,
S1PR3, PACSIN3, BLOC1S2, CSTF1, CD59, ZNF724, PDCD4, TP53INP2, PGPEP1, BRD8, BGN, TIGAR, CRTAP, NAGA, B2M, KIF4A, ZMAT3, DKK1, ZNF486, P2RX7, TCEAL7, C22orf46P, TTK, KIF2C, RBM41,
DUSP4, GCC2, ZNF99, NEK2, GDF15, HNMT, DRAM1, CDK1, LMNA, PRR13, GADD45A, GREM1, IKBIP, NTPCR, LAYN, RANGAP1, MTFR2, AEN, RFX5, NRG1, GPAT3, APOLD1, ERI2, ETV5, LINGO4,
ERCC6L, BBC3, PRNP, CCPG1, PLK3, COL1A1, ZNF850, MAFB, DDB2, MCAM, RAB13, NAV1, FAM89A, PLS3, MSX2, KCTD12, MDGA1, PRR11, SSTR2, SMIM14, NRIP3, MGME1, RNF19B, SCARA3, TMT1A,
FAS, SESN2, ANKRD18B, BP-21264C1.1, FAM53C, CCNG1, HIGD1A, PPM1D, CEP112, CABYR, NSUN7, JDP2, APLF, RHEBL1, POLQ, SCG2, PRCP, UBALD2, CDCA2, RETSAT, AURKA, RCCD1, ASCC3, ZNF726, FZD7,
BUB3, C5, MDM2, BMF, STXBP3, GINS4, ORC3, BAX, IGFBP4, RP11-467J12.4, DDIAS, DZIP3, TACC3, LCP1, ZMYM1, PLCD3, ZNF714, GNPTAB, ODAM, RDX, REV3L, CDH11, PAK3, HECA, PPFIBP1

Down-regulated or lower (250):
AC010980.2, ACTB, ADAMTS1, ADAMTS3, ADGRB3, ADGRG1, ADGRG2, ADRA2A, AFF2, ANAPC15, ANK2, ANK3, ARHGAP26, ARHGEF28, ARL3, ARSB, ASIC4, BBS9, BICD1, BICRAL, BRME1, BZW2, CARM1, CCDC146, CCND1,
CDC42EP3, CDK6, CENPV, CH17-164J11.1, CHD7, CHGA, CHN1, CHODL, CHRNA3, CHRNA5, CHRNA7, CHRNB4, CNBP, CNTN1, CRKL, DBH, DCHS2, DDC, DGCR8, DHODH, DHRS2, DHX35, DLGAP2, DLK1, DOC2B,
DOT1L, DPYD, DSCAM, DTD1, DTNA, EME2, EML5, ENDOV, EPAS1, EPHA8, EYA1, EZR, FAF1, FAM153B, FAM163B, FGD6, FGF14, FHOD3, FRMPD1, GATA2, GATD1, GLCCI1, GLDN, GMEB2, GNAS,
GPC6, GRIA2, GRID1, GRIK3, GRIP1, GTF2IP6, GTPBP3, H1-0, H2BC9, H3-3B, HDAC9, HGF, HNRNPAB, HNRNPDL, HNRNPR, HSD11B2, HTR3A, HTR6, ICA1, ILF3, ING5, INTS6L, ISL1, JAKMIP1, JAM2,
JPH1, JUN, KCNAB1, KCNH1, KCNH4, KCNMA1, KCNN2, KCNQ5, KIT, KLF7, LDOC1, LHPP, LRATD1, LRBA, LRRC45, LYN, MAB21L1, MACROD1, MAML3, MAP2K6, MAP7, MAT2A, MCM6, MEIS2, MEX3D,
MROH7, MT1X, MTSS1, MUC4, MXRA8, MYT1L, NBEA, NBEAL2, NEGR1, NEK1, NHSL2, NME1-NME2, NOP56, NRP2, NRSN1, NTRK3, NUCLEOLIN, OGFOD3, OLFM1, OLFM3, OPN1SW, PAK5, PAQR4, PARP6, PCDH8,
PCDHB10, PCDHB11, PCDHB14, PCDHB16, PCDHB2, PCDHB8, PCDHB9, PCIF1, PCSK2, PEMT, PEX5L, PGAM5, PHF21B, PHOX2A, PHOX2B, PKDCC, PKNOX1, PPARGC1A, PPFIA2, PPIA, PPRC1, PRXL2B, PTBP1, PTMA, PTPRB,
PTPRR, QTMAN, RALGPS1, RBFA, RBM33, RBMS3, RGS4, RGS8, RHOF, RIMS3, RIPOR3, ROBO2, RPH3A, RTEL1, SARDH, SATB2, SCN3A, SECISBP2, SET, SEZ6, SKAP2, SLC17A5, SLC25A23, SLC35F1, SLIT3,
SMARCD2, SMYD3, SP1, SP2, SRPX2, SRSF1, SRSF2, SRSF3, SRSF4, SRSF7, ST6GALNAC5, ST8SIA2, ST8SIA3, STAC, STMN2, SUPT3H, SYTL4, TFAP2B, TFAP4, TFRC, TGFBR3, TMEM121B, TMEM39B, TNNT2, TOX,
TPCN2, TRA2B, TRAM1L1, TRDMT1, TRIB1, TRIM13, TSPAN6, TXNDC5, TYMP, UHRF1, UNC5A, UNC5C, UNG, VSTM2L, WRAP73, YWHAE, ZBTB12, ZBTB14, ZC3H12B, ZFAND2B, ZFP36L2, ZNF143, ZNF276, ZNF532, ZNF704

Gene set: Nb1691 Mdm2-P53 Rg7388 Temozolomide GSE104917 3
Study: GSE104917
